Organism: Homo sapiens
Source: Harmonizome dataset LINCS L1000 CMAP Signatures of Differentially Expressed Genes for Small Molecules
Set type: small molecule perturbation
Association: gene-small molecule associations by differential expression of gene following small molecule perturbation
Measurement: gene expression by L1000 assay

Increased expression (66):
1060P11.3 ACTA2 AKR1B10 ALCAM AREG ARPP19 ATF3 CA4 CCN2 CD200 CD36 CDH1 CDH2 CDKN1C CKB CLU CSTA DLK1 DUSP2 EMP1 ENPP2 FAM107A FAS FLRT3 GNAS
GPX3 GRB14 GSTT1 H2BC21 H2BC8 HOPX ID2 ID4 IER3 ITM2A KCNJ16 KLF10 KRT5 LAMP5 LYZ MAL MYLK NEFL NLGN4X NSG1 PCP4 PDZK1 PTGDS PTGER4 RGCC
RUFY3 SCNN1A SFTPB SLC1A1 SLC47A1 SLC4A4 SNX11 SPON1 SST TFPI2 TOB1 TUSC3 WFDC2 WIF1 ZFP36 ZNF185

Decreased expression (22):
- IFI16 (interferon gamma inducible protein 16)
- RFX5 (regulatory factor X5)
- SULF1 (sulfatase 1)
- CXCL1 (C-X-C motif chemokine ligand 1)
- IRS2 (insulin receptor substrate 2)
- CHIC2 (cysteine rich hydrophobic domain 2)
- BEX3 (brain expressed X-linked 3)
- CHD7 (chromodomain helicase DNA binding protein 7)
- EIF5A (eukaryotic translation initiation factor 5A)
- COL5A1 (collagen type V alpha 1 chain)
- MAF (MAF bZIP transcription factor)
- MAN1C1 (mannosidase alpha class 1C member 1)
- ZDHHC6 (zDHHC palmitoyltransferase 6)
- CCNF (cyclin F)
- ABL1 (ABL proto-oncogene 1, non-receptor tyrosine kinase)
- TFAP2A (transcription factor AP-2 alpha)
- NUP62 (nucleoporin 62)
- DHRS2 (dehydrogenase/reductase 2)
- GABPB1 (GA binding protein transcription factor subunit beta 1)
- CSNK1D (casein kinase 1 delta)
- TNFAIP2 (TNF alpha induced protein 2)
- IFI6 (interferon alpha inducible protein 6)

Gene set: BRD-K92571446_WZ-3105_SKBR3_3_h_0.04_um
